A549 KI8751 1ΜM 24H
Homo sapiens, Enrichr library Sciplex Drug Perturbation Signatures 2025

Set type: genes differentially expressed after treatment with a drug or compound
Resource: https://jaspar.elixir.no/

Up-regulated or higher (500):
ABCC2, ABCG2, ABL1, ABL2, ABLIM1, ABTB3, ACACA, ACAD10, ACTG1, ACTR2, ADAMTS10, ADCY6, ADD1, ADGRE5, AFG2A, AGPAT5, AGR2, AHNAK2, AKR1C2, ANKFY1, ANKRD11, ANO10, ANP32A, ANXA1, ANXA2,
ANXA4, AOPEP, AP1G1, AP2A1, AP3B1, APBA2, APLP1, AREG, ARGLU1, ARHGAP11B, ARHGAP24, ATAD5, ATF7IP2, ATG10, ATG7, ATL2, ATP6V0E1, ATP9A, ATXN7L1, AURKB, B4GALT5, BCL2L1, BICD1, BMP6, BORCS5,
BPTF, BRCA1, BRI3BP, BUB1B, C2CD3, C5, CAAP1, CALM2, CALR, CAMK2G, CAVIN1, CCDC138, CCDC142, CCND3, CD151, CD164, CDC27, CDK13, CEACAM6, CEBPD, CENATAC, CENPF, CENPK, CEP120, CHD8,
CLASP1, CLSPN, CLSTN1, CMIP, COG8, COL5A2, COMMD10, COPA, COPB2, COX8A, CPLX2, CREB1, CS, CSDE1, CSNK2A2, CTBP2, CTDSPL, CUEDC1, CYP24A1, CYRIB, DBI, DCAF1, DCAF10, DDX46, DENND5A,
DGKG, DIAPH3, DIS3L, DMWD, DNAJC22, DNAJC8, DNM1L, DNM2, DOCK1, DOCK7, DSCAM, DTD1, DYNC1LI2, DYNLL2, EARS2, ECT2, EEF1D, EHD2, EIF4B, EIF4ENIF1, EIF4G3, EIPR1, ELF3, EMSY, ENO1,
ENOX2, EREG, ESCO1, EVL, EXOC4, EYA4, FAF1, FANCA, FANCM, FARS2, FBXL7, FBXO16, FCHO2, FGD6, FIGN, FLNB, FMN1, FMNL2, FOXK2, G2E3, GABRB3, GALNT14, GAPDH, GAS2L3, GEMIN5,
GEN1, GLO1, GOLT1A, GPR135, GRK5, GSK3B, GSR, GTF2E2, GTF2I, GTF3C1, H1-10, H3-3B, HAVCR1, HDAC4, HDGFL3, HECW1, HELLS, HELZ, HIVEP1, HNRNPA3, HSP90AA1, HSP90AB1, HSP90B1, HSPB1, HSPG2,
IDE, IER3, IGFBP4, IGSF11, ILF3, IMMP2L, IPMK, IPO11, IQGAP1, IRS1, ITFG1, ITGA2, ITGB4, ITPR2, KANSL1, KCTD20, KDM4B, KIF11, KIF14, KIF16B, KIF18A, KIF18B, KIF3C, KLF5, KMT2C,
KNL1, KPNA1, KPNA2, KRT18, KRT19, KRT8, KRT81, LARGE1, LCORL, LDLR, LEMD3, LGALS1, LNPK, LOXL2, LPP, LRBA, LRIF1, LRP8, LRPAP1, MACF1, MAN1A2, MAN2A1, MAP1B, MAP2K6, MAP3K2,
MAP4K3, MAP7, MAPKAP1, MARK2, MARK3, MAST2, MAVS, MCM3AP, MED13L, MEIS2, MELK, MELTF, MIDEAS, MINK1, MIS18BP1, MKI67, MLLT10, MLLT3, MORC4, MORF4L1, MPG, MPRIP, MRC2, MREG, MRPS33,
MRTFA, MSI2, MSRB3, MTBP, MVB12B, MYEOV, MYO1E, MYO9B, MYOF, N4BP2, NAA50, NAMPT, NBEAL1, NCAPH, NCEH1, NDRG3, NDUFAF2, NEDD4L, NEK9, NEO1, NFIB, NFX1, NOS1AP, NPAS2, NR2F2,
NRCAM, NRIP1, NRP1, NSD2, NT5C2, NUBP2, NUDCD3, NUDT19, NUP107, NUP153, NUP160, NUP214, NUP98, NUSAP1, OAS1, ODF2, OSBPL1A, OXR1, PAFAH1B1, PAQR5, PARD6B, PAXIP1, PBX1, PCDHB11, PCDHB16,
PCLAF, PCNT, PCSK6, PDE4B, PDE4D, PDGFD, PDS5A, PDSS2, PDZD8, PHACTR4, PHF20, PHF8, PHTF2, PIBF1, PIK3C3, PIR, PKP4, PLCE1, PLCH1, PLD5, PLEKHA5, PLEKHA7, PLEKHM3, POFUT1, POLA1,
POTEF, POU2F1, PPP1R21, PPP2R2C, PPP2R5E, PPP3CA, PPP4R3B, PPP6C, PPRC1, PRAG1, PRKAR2A, PRKCA, PRKDC, PROS1, PRR11, PRRC2C, PSD3, PSMB1, PSMB7, PSMD14, PTMA, R3HDM1, RAB10, RAB3GAP1, RAB8B,
RAD18, RAD23B, RBFOX3, RBM25, RBM3, RBMS2, RCOR1, RGS17, RHOC, RHOT1, RPL18, RPL28, RPL32, RPRD2, RPS23, RPTOR, RRP7A, RSF1, RSU1, RUSC2, S100A10, S100A4, SASH1, SCAF11, SCAMP3,
SCARB1, SCFD1, SCGB2B2, SCN8A, SEC63, SELENOI, SEPTIN9, SETX, SFXN5, SH3RF1, SH3RF2, SHQ1, SIGMAR1, SIPA1L3, SLC1A5, SLC25A16, SLC25A17, SLC4A2, SLC6A6, SLC7A5, SLCO3A1, SLIT3, SLX4IP, SMAD6, SMC4,
SMG9, SMYD3, SNRPA, SNX6, SOCS6, SOX12, SP3, SPIDR, SPOP, SPTBN1, SRFBP1, SRMS, SRPK2, SSBP2, ST3GAL5, STRN3, SULF2, SYMPK, SYT1, SYT17, TALDO1, TANC1, TBC1D1, TBC1D14, TBC1D4,
TBC1D5, TCAF1, TESC, TFG, TGFBRAP1, TIMELESS, TJP1, TKT, TLE1, TLK2, TLN1, TMCC1, TMEM161B, TMEM179B, TMEM44, TMEM65, TMLHE, TMOD3, TMPO, TNFRSF21, TNKS, TNPO3, TNRC18, TNS3, TOP2A,
TOP2B, TPCN1, TPM3, TRAK1, TRAPPC9, TRIP12, TRRAP, TSC2, U2SURP, UBA52, UBASH3B, UBB, UBE2H, UBE2O, UBE3C, UBTF, UIMC1, ULK2, UPF2, USP42, UTRN, VAV3, VCF1, VPS29, VPS35L,
VPS41, WDHD1, WDR62, WWC1, WWC2, WWOX, WWP2, XPO1, XPR1, YIPF5, YME1L1, ZBTB20, ZBTB35, ZBTB38, ZC3H4, ZC3H8, ZFHX3, ZFR, ZMYND8, ZNF292, ZNF652, ZNF789, ZRANB1, ZRANB3, ZSWIM6

Down-regulated or lower (499):
AATF, ABCC1, ABCC3, ABHD18, ABHD3, ADAM10, ADCY8, ADNP, AFF1, AGAP1, AGO3, AHCYL1, AHI1, AKAP1, AKAP10, AKR1C1, AKT3, ALDH3A2, AMFR, ANK3, ANKRD17, ANKRD44, APP, APPL2, APTX,
AQR, ARFGEF1, ARHGAP12, ARHGAP21, ARHGEF11, ARHGEF28, ARIH1, ARRB1, ASPH, ATL3, ATM, ATP1B1, ATP1B3, ATP5F1C, ATRX, ATXN2, AUH, BAIAP2L1, BCAS3, BDP1, BICRAL, BIRC6, BLVRB, BMPR1A, BOD1L1,
BSG, BTG1, CA12, CACNA1D, CACNG8, CALD1, CALU, CAMK1D, CANX, CAPNS1, CAPZA2, CAPZB, CASC3, CATSPERB, CBFB, CBL, CCNT1, CCNT2, CCT4, CCT6A, CD44, CD55, CD81, CDK8, CEMIP2,
CERS6, CFH, CLDN2, CLU, CNNM1, CNNM2, CNOT7, CNTNAP3B, CPEB4, CPPED1, CREBBP, CRIM1, CRTAP, CRTC3, CSNK1D, CTNND1, CUX1, CYB5B, CYFIP1, CYP4F3, CYSTM1, DAPK1, DARS1, DCDC2, DDIT3,
DDX3X, DDX50, DIAPH1, DLG5, DNAAF9, DNAH14, DOCK4, DOCK5, DSTN, DTNB, DUSP4, DYM, DYNC1H1, E2F6, EFNA5, EGFR, EHBP1, EIF2AK2, EIF3A, ELF2, ELL2, ELOB, ENSA, EP300, EPB41,
EPS8, ERC2, ERMP1, ERRFI1, EVA1C, EZR, FAF2, FAM13B, FAM193B, FANCC, FBL, FBXO34, FCGBP, FGA, FGB, FGG, FHIT, FN1, FNDC3A, FOXO3, FRMD4A, FTH1, FTL, GALNT11, GAPVD1,
GBE1, GCLC, GCLM, GLG1, GLYR1, GMDS, GNE, GOLGA4, GOLGB1, GOLM1, GPATCH8, GPC6, GPCPD1, GPHN, GPRIN3, GRAMD1A, GRID1, HERC2, HGSNAT, HIP1, HP1BP3, HS2ST1, HSPA4, HUWE1, IGF1R,
IL6ST, ILF2, INO80, INVS, IPO7, IPO9, ITGAV, ITGB1, ITSN1, ITSN2, JMJD1C, KANK1, KATNBL1, KCNT2, KIAA0232, KIAA1958, KIDINS220, KIFC3, KLF12, KLHL24, KLHL5, KPNB1, LAMB1, LARP4B, LDLRAD4,
LEO1, LMTK2, LPCAT3, LPGAT1, LRMDA, LRP10, LRPPRC, LRRFIP1, LTBP1, LUC7L3, MACROD2, MAGT1, MAML3, MAPK6, MDM2, MEF2A, MFF, MGLL, MIB1, MIPOL1, MKLN1, MLPH, MLXIP, MPHOSPH10, MPHOSPH8,
MPZ, MSH3, MTCL1, MTHFD1L, MTIF2, MTMR12, MTUS1, MUC5AC, MUC5B, MYEF2, MYL6, MYO10, MYO18A, MYO6, NAP1L4, NBEA, NCOA3, NCOR1, NDUFS1, NECTIN2, NEDD4, NEMF, NF1, NFAT5, NFATC2IP,
NFIA, NINL, NOP58, NOSTRIN, NR1D2, NR3C1, NR4A1, NR6A1, NRAS, NRDC, NRG1, NTN4, NTRK3, NUAK1, NUCKS1, NUDC, NUP133, NUP88, NVL, OPHN1, P4HA1, P4HB, PAN3, PAPPA, PAPSS2,
PAWR, PCCA, PCED1B, PCNX1, PCSK5, PDE10A, PDE8A, PDIA6, PDK4, PDLIM5, PGAP1, PHLPP1, PHLPP2, PICALM, PIK3CB, PLA2G4A, PLAUR, PLCB1, PLCB4, PLD3, PLEC, PLPP1, PLXND1, PM20D1, PMEPA1,
POLR1A, PPCDC, PPP4R1, PPP6R3, PPT1, PRG2, PRKD2, PRPF6, PRTG, PSEN1, PSMD2, PTBP3, PTGR1, PTGS2, PTP4A1, PTPN4, PTPRF, PTPRK, QRICH1, RAB1A, RABGAP1, RALGAPA1, RAP1B, RB1CC1, RBBP4,
RBM39, RBM6, RBPMS, RCL1, RDX, RERE, RFX7, RIC8B, RICTOR, RIOK3, RNF103-CHMP3, RNF115, RNF145, RNF213, RNF217, RNF38, RPAP2, RPL15, RPL35, RPL39, RPL8, RPLP0, RPLP2, RPS11, RPS17,
RPS19, RPS6, RPS7, RSPO3, RTN4, RUFY2, S100A6, SAMD4A, SBNO1, SCD, SCMH1, SCN9A, SEL1L, SEMA3C, SENP6, SEPTIN6, SERF2, SESTD1, SETBP1, SETD3, SETD5, SFMBT2, SHANK2, SHLD1, SHMT1,
SKIL, SLC11A2, SLC12A2, SLC20A2, SLC22A23, SLC22A3, SLC25A2, SLC25A37, SLC2A3, SLC35B4, SLC35E1, SLC35F3, SLC38A2, SLC39A11, SLC39A14, SLC44A1, SLC7A11, SLF2, SMAD2, SMAD3, SMC5, SMURF1, SNAP25, SNRNP200, SNRNP70,
SNRPB, SNX8, SOS1, SPAG9, SPATS2L, SPINT2, SPRED2, SPTLC2, SQSTM1, SREBF1, SREBF2, SRGAP1, SRP72, SRRM1, SSH2, ST6GAL2, STAT3, STAT6, STK39, STRN, SUCLG2, SUMF2, SURF4, SYNJ2, SYNRG,
TANC2, TAOK3, TASOR, TBC1D8, TCEA1, TDP2, TECPR2, TFPI, TGFBI, TGOLN2, THSD7A, TIMP1, TMBIM6, TMED10, TMEM123, TMEM41B, TMEM87A, TMTC3, TNFRSF10B, TNFRSF1A, TP53, TPD52L1, TPM4, TPT1, TRA2A,
TRAM1, TRIM27, TSG101, TSLIG1, TTC17, TTC19, TUBB, TUT4, TXN2, TXNRD1, UBAP2, UBE2D3, UBE2K, UBE2R2, UBE3A, UBL4A, UBR4, UNC13B, UNK, USP22, USP32, USP53, USP9X, VAC14, VCAN,
VCL, VDAC2, VEZT, VPS13C, VPS54, VPS72, VSIG10, WDFY2, WDR20, WDR44, WNK1, WNT7B, WSB1, XRCC5, YARS2, YIPF4, ZFAND6, ZFYVE16, ZKSCAN1, ZMYM2, ZMYM4, ZNF346, ZNF609, ZNF638
